Olanzapine_SW 900
Homo sapiens, Harmonizome dataset Tahoe Therapeutics Tahoe 100M Perturbation Atlas

Olanzapine perturbation in SW 900 cell line (Tahoe Therapeutics)

Set type: drug perturbation
Association: gene-drug perturbation associations by differential expression of gene following drug perturbation
Measurement: gene expression by RNA-seq

Increased expression (100):
FN1, EXT1, ASPH, NRG1, HIPK2, HMGA2, CRIM1, VCL, NTN4, SMAD3, NR3C1, CDH11, FLNA, SEPTIN9, PTGS2, ZSWIM6, ITGA2, TBC1D8, NRP1, PLEKHA5, ATP2B1, GALNT2, INTS6, DST, AEBP2,
NPAS2, FNDC3B, AHR, HIVEP2, MKLN1, CD55, FNDC3A, PALLD, MYH9, ANKRD28, RNF213, LTBP1, PTK2, LOXL2, PDLIM5, SMYD3, GLIS3, PDE4D, NHS, NXN, ZC3H12C, NRIP1, IL6ST, ATF6, RPH3AL,
RAB31, TANC2, TFPI, LRMDA, BICD1, RERE, PRELID2, EPS8, TGFB2, PLCB1, DUSP16, SEMA4A, RAB10, PITPNC1, CLIP2, TMEM156, AHNAK, ARHGAP35, CYP1B1, MLPH, SFTPA2, FHIT, DCBLD2, EXOC4, FBN1,
SVIL, ATXN1, RASAL2, MBNL1, AHNAK2, VEGFC, DOCK5, UBASH3B, KSR1, YWHAZ, SHB, PRKCA, ERC1, TTC28, HERC4, FOXP1, PLEC, LIMCH1, LPP, ENAH, FHL2, AGAP1, ZFAND3, AOPEP, BPTF

Decreased expression (100):
NDRG1, PTMA, MT2A, FTL, TMSB10, VIM, HSP90B1, MRPS6, TPT1, ZFP36L1, SLC5A3, TMEM165, RPS12, RPL9, RPL37A, P4HB, ACBD3, RPL31, B2M, SOX4, ENO2, RPL26, DUSP6, RPS6, RACK1,
RPS27, RBPJ, SUCO, NAP1L1, SLC2A3, S100A6, LOC102724023, RBM25, RPLP1, CXCL8, GOLGA4, ARF4, RPS3, CALR, HMGA1, CADM1, GBE1, RPL11, RPL35A, EIF5B, RTN4, RPL37, IGFBP3, HILPDA, CANX,
RPS19, P4HA1, EGR1, CALU, POTEF, BIRC6, RPS24, FAM13A, RPL36, PPP1R15A, CTSD, NUCKS1, RASSF8, FTH1, RPL12, UBXN4, IFI27, ADAM8, RPL13A, CCNL1, EIF2AK3, UQCRB, ZNF292, RPL36A, PAG1,
PIM3, GARS1, FLNB, RAB1A, UBE2D3, NACA, RGS2, RPS17, RPL18, RPL34, RPS8, LAMB3, UBA6, NKTR, NUCB2, RPL23, TMEM87A, TMSB4X, RPLP2, TOMM20, SNAPC1, RPS25, SEC31A, ERO1A, AKAP9
